Set: CPC006 HEPG2 6H-cyt997-1.0
Species: Homo sapiens
Database: Enrichr library LINCS L1000 Chem Pert
Set type: genes differentially expressed after treatment with a drug or compound
Resource: https://clue.io/

Up-regulated or higher (88):
AASS, ACSBG1, ACTG1, AKR1C3, ANKRA2, ANXA11, APBB1, APOE, ARHGAP28, ASPN, ATP11A, ATP2B1, ATP6V0A1, ATRAID, BAHCC1, BATF, BCL6, BICD2, CACNG4, CACNG5, CAD, CAP1, CAPN9, CASP1, CBFA2T2,
CCHCR1, CCL18, CCL5, CCND2, CDC14B, CDC20, CDC40, CDH3, CDKN3, CDYL, CENPS, CEP85, CERS4, CETN2, CHRNA3, CORO1A, CTBS, DDX28, DICER1, DKK3, DPM2, DPT, DRAM1, DSG2, EEF1D,
EHMT1, EIF5B, ENPP1, FGF5, FGFR4, GPR65, HEBP1, HLF, HLTF, HNF4G, HOXA1, HSP90B1, HTR5A, ICMT, IKBKE, JPT2, KCTD5, KIF5C, LEPR, MARS1, MCTP1, MVB12B, NAXD, NPRL3, NQO1,
OAT, PIH1D1, PRKAG2, RFC2, SH3BP5, SLC19A4P, SLC5A6, SPAG7, SPDL1, TAF4, TCERG1, UBE2J1, ZNF586

Down-regulated or lower (49):
GP2, PTPN12, CDK1, ELSPBP1, ATXN1, CD53, CENPN, H2AC11, ADK, CDH2, NRP1, GCM2, EP300, ASAH1, ATP6V1E1, PSMD10, FUBP1, ABCC6, CRB1, FYN, RRN3, AMBN, CCL22, DOCK9, ABR,
HNRNPA3, DAP, ABHD5, ALDH6A1, CASKIN2, NPY, BRAP, CAMK2B, CALCRL, GAPDH, DHX38, TBC1D31, CTTN, CLN3, CPNE6, RNASEH2A, AMOT, AKAP13, GREM2, CD55, ICAM3, UBE2L6, DICER1, ABCC8
